LJP009 HCC515 24H-ON-01910-10
Homo sapiens, Enrichr library LINCS L1000 Chem Pert

Set type: genes differentially expressed after treatment with a drug or compound
Resource: https://clue.io/

Up-regulated or higher (42):
PECAM1, UCHL1, ALCAM, ADD3, EFEMP1, TIMP3, RBP1, LPXN, SPINK2, TBC1D1, TPM1, FXR1, PLK1, MAOA, LPAR1, KIF14, PLA2G4A, SCRG1, DLC1, KIF20A, EIF1AY, COCH, EMP3, CCNA2, TNC,
GREM1, FOSL1, EXOSC4, PDLIM4, TMEM255A, SERPINE2, PDPN, KPNA2, RASGRP3, CAV1, LY75, SULT1C2, IGFBP6, DDX3Y, CDC20, SORBS1, MCTP1

Down-regulated or lower (36):
BTG1, CCL20, CLU, COL3A1, ENC1, EPHX1, GUSBP3, HELLS, IFITM1, IGFBP2, KRT23, LCN2, LUM, MMP7, MUC16, MYC, NAMPT, NGRN, NPIPB3, PACSIN3, PTGDS, RGS2, S100A11, S100A9, S100P,
SCGB2A1, SERPINA1, SLC75A1, SLPI, SOX4, TACSTD2, TFAP2A, TNFSF10, TRIM29, VDAC1, ZBTB18
